Organism: Homo sapiens
Source: Harmonizome dataset CMAP Signatures of Differentially Expressed Genes for Small Molecules
Set type: small molecule perturbation
Association: gene-small molecule associations by differential expression of gene following small molecule perturbation
Measurement: gene expression by microarray

Increased expression (99):
ABHD2, ADISSP, ANKZF1, AXIN1, BMAL1, BNIP3, BTN2A1, CCL18, CLDN17, CLUHP3, COBL, COMMD9, CYLC1, DGKD, DHPS, DRC4, ECE1, EDA2R, EFNB3, EHMT1, FANCF, FASTK, FBLN1, FLJ11710, FLJ42627,
FN1, GABPB1, GDF11, GLI3, GLRB, GLRX, GOSR2, GPC1, H4C11, HIRIP3, HUWE1, INPP4A, JPT2, KDM4B, LCN2, LGALS8, LMBR1L, LPP, LRP5, LTBP1, MAFF, MAGOHB, MVK, MYOC, NADK,
NCOA1, NIPSNAP3B, NOL6, NOX1, NUP205, OGFRL1, OSBPL3, PAIP2B, PCGF1, PDPK1, PLA2G2F, POLD4, POPDC3, POU5F1B, PPIL2, PRG3, PRRG4, RAI14, RECK, RPS11, RPS2, RRP12, SHB, SIRT3, SLC13A3,
SLC17A7, SLC1A3, SLC23A2, SLC25A17, SLC4A7, SMPD2, SNX10, SPRR3, ST6GALNAC2, SUGP2, SYF2, TICAM1, TMEM187, TMEM70, TSPYL2, TUBA4B, TUBGCP3, TXNRD2, UNC93B1, VCPIP1, VIPR1, VPS33B, ZNF292, ZNHIT2

Decreased expression (97):
ADAM30 ADAMTS5 ADRA2B AMN ASAP1-IT1 CA6 CA9 CCL11 CCL21 CCR4 CHRM5 CLCN2 CORO2A CSN2 DEFA4 DRP2 ECE2 EVI2B FCGR1BP FGF4 FGFBP1 GAGE3 GAL3ST4 GPATCH1 GPX2
GRIP2 GRPR GUCA2A H3C12 HAO1 HDHD3 HOXB1 HROB HSD17B14 HSD17B3 HTR6 IL22 JAM3 KCNC4 KIAA0509 KIR2DL3 KLRK1 KRT85 L1TD1 LOC100127972 MEP1B MOB3B MPZ MYO1F NES
NLRP2 NPPA NPTX1 NRSN2 NUP42 OLFML2A OPRK1 OR12D3 OR52A1 PAX1 PCBP4 PCOTH PDZK1IP1 PHOX2A PON3 PRAME PRDM14 PRKCE RAB3A RTL10 SIGLEC15 SLC31A2 SLC46A3 SLC66A1 SPATA20
SPOCK1 SPON2 SPRY1 SSTR4 STXBP5L SURF2 TASL TBC1D29P TCP10L TGFB1I1 TMEM74B TMPRSS5 TNN TP53I3 TPM3 TREML2 TRPM2 TSHZ2 TSPAN1 ZFR2 ZKSCAN4 ZNF573

Gene set: cobalt chloride-383
